GSE192689 0 V 1 RICIN MOUSE
Mus musculus, Enrichr library RummaGEO DrugPerturbations 2025

Study: GSE192689
Set type: genes differentially expressed after treatment with a drug or compound
Resource: https://rummageo.com/

Up-regulated or higher (1249):
Abcb1b, Abcc1, Acbd3, Acod1, Acot7, Acot9, Acp3, Acp5, Acsl1, Acsl5, Actb, Actg1, Actr3, Adam17, Adamts4, Adgb, Adgre1, Adgrl2, Adh5, Adipor1, Adora2a, Adora2b, Adrm1, Adss2, Aff1,
Agfg1, Ahcyl1, Ahnak, Ahr, Aim2, Ak2, Akr1a1, Akr1e1, Alcam, Aldh1a2, Aldoa, Alg9, Alkbh1, Alpk2, Ampd3, Anapc13, Anapc7, Ankrd50, Anxa2, Anxa5, Anxa7, Ap2m1, Ap3s1, Ap4e1, Appbp2,
Appl1, Areg, Arf1, Arf4, Arg2, Arhgap10, Arhgap28, Arhgap29, Arih2, Arl13b, Arl4a, Arl4c, Arl5b, Arl5c, Arl6ip1, Arl8a, Arln, Armc8, Armcx6, Arpc1b, Arpc2, Arpc3, Arpc4, Arpc5, Arpp19,
Dok1, Asap3, Asf1a, Asns, Atf3, Atg3, Atp10a, Atp2a3, Atp2b1, Atp5f1b, Atp5f1c, Atp5me, Atp5mj, Atp5pb, Atp5pd, Atp5pf, Atp6v0b, Atp6v0e, Atp6v1a, Atp6v1c1, Atp6v1d, Atp6v1e1, Atp6v1f, Atp6v1g1, Atp6v1h,
Atxn2l, Atxn3, Atxn7l1, Aurkaip1, Azin1, B2m, B3gnt2, Basp1, Batf, Baz1a, Bcl2l1, Bcl9, Blnk, Blzf1, Borcs8, Brms1, Bst2, Btf3, Btg3, Btla, Bud31, Ca13, Ca2, Calcrl, Calhm6,
Calm1, Calm2, Camk2n1, Camsap2, Capza1, Capza2, Capzb, Card19, Carhsp1, Cars1, Cav1, Cbx4, Ccdc50, Ccdc9, Ccl17, Ccl2, Ccl22, Ccn1, Ccn3, Ccne1, Ccnk, Ccrl2, Cct2, Cct4, Cct5,
Cct6a, Cct7, Cct8, Cd14, Cd200, Cd247, Cd274, Cd38, Cd40, Cd44, Cd52, Cd70, Cd80, Cd81, Cd82, Cdc27, Cdc37, Cdc42, Cdc42ep1, Cdc42ep2, Cdc42ep4, Cdyl, Cenpn, Cep15, Cep43,
Cep83, Cept1, Cers6, Cfdp1, Cfl1, Cflar, Chac1, Chchd2, Chchd3, Chic2, Chm, Chmp2a, Chmp4b, Chp1, Chrdl1, Chst11, Churc1, Ciapin1, Cish, Clcf1, Clcn5, Clec3b, Clec4e, Clic4, Clk3,
Clmp, Cln5, Cmpk2, Cnot4, Ccr4, Col11a2, Commd1, Cops2, Cops5, Cops6, Cox16, Cox4i1, Cox5a, Cox5b, Cox6a1, Cox6b1, Cox6c, Cox7a2, Cox7c, Cox8a, Cpeb4, Cr1l, Cript, Crlf3, Crtc2,
Cry1, Cs, Csde1, Csf2, Csf3, Csnk1a1, Csnk2b, Csrnp1, Csrp2, Cth, Ctsz, Cwc15, Cxcl16, Cyfip1, Cyp26b1, Cyth2, Czib, Dazap1, Dazap2, Dcaf12, Dcaf13, Dcbld2, Dctn4, Dcun1d5, Ddhd1,
Ddit4, Ddx23, Ddx49, Dennd3, Dennd5a, Denr, Deptor, Dgat1, Dgat2, Dhps, Dhx15, Dlc1, Dlgap3, Dll4, Dlst, Dnaja2, Dnajb11, Dnajb6, Dok7, Dot1l, Dpm1, Dpm2, Dstn, Dtx2, Dusp1,
Dusp14, Dusp16, Dusp2, Dusp4, Dusp8, Dynll1, Dynlrb1, Dynlt3, Dyrk2, Eaf1, Ebi3, Ece1, Eda2r, Edf1, Edn1, Eea1, Eed, Eef1a1, Eef1g, Eef2, Egln3, Ehd1, Eif2s1, Eif2s2, Eif3d,
Eif3e, Eif3h, Eif3i, Eif4a1, Eif4e, Eif4e2, Eif4g2, Eif5, Eif6, Ell2, Elob, Eloc, Elp5, Emc2, Emd, Emp2, Enpp4, Epb41l2, Epha4, Epm2aip1, Eps15l1, Erbb2, Ereg, Ergic3, Erp44,
Esd, Etf1, Etfa, Ewsr1, Exoc5, F10, Faah, Fabp3, Fam107b, Fam114a1, Fam131c, Fam53c, Fancc, Fbxl3, Fbxo40, Fchsd2, Fcmr, Fgf23, Fgl2, Filip1l, Fis1, Flcn, Flnb, Fndc3b, Fndc7,
Fnip1, Fosb, Fosl2, Foxh1, Frmd4b, Frmd6, Fst, Fstl1, Furin, Fus, Fzd1, Gabarap, Gabarapl1, Galm, Gapdh, Gca, Gch1, Gcnt4, Gdf11, Gdi1, Gemin7, Gfi1, Gfpt2, Gfus, Ggh,
Ghitm, Ginm1, Gja1, Gls2, Cycs, Gmeb1, Gmeb2, Gmnn, Gnai2, Gnas, Gnb1, Gnb2, Gng4, Gng5, Gnpda2, Golph3, Gosr1, Gpr183, Gpr4, Gpr85, Gprc5a, Gps2, Gpx4, Gsdmd, Gtf2e2,
Gtf2f1, Gtf2f2, Gtpbp4, Gucd1, Gypc, H3-3A, H3-3B, Hacd2, Hadha, Hamp, Has1, Hat1, Hax1, Hbegf, Hcar2, Hccs, Hck, Hcls1, Hcn4, Hddc3, Hdc, Heyl, Hibadh, Higd1a, Hikeshi,
Hilpda, Hint3, Hivep2, Hivep3, Hk2, Hmg20b, Hmgn5, Hmgxb4, Hnrnpa1, Hnrnpa3, Hnrnpd, Hnrnph2, Hnrnpll, Hopx, Hpf1, Hprt1, Hsd17b11, Hsd17b12, Hspa1a, Hspa4l, Hspa5, Hspa8, Hspd1, Hspe1, Htr2a,
Htra2, Htra4, Hycc1, Icam5, Idh3b, Ido2, Ier3, IFI27L2, Ifih1, Ifit2, Ifnar2, Ifrd1, Igbp1, Igf2bp2, Igsf8, Igsf9, Ik, Ikbkb, Ikbke, Il10, Il12a, Il12b, Il13, Il17ra, Il18bp,
Il1a, Il1b, Il1r2, Il1rn, Il20, Il23a, Il27, Il2rg, Il33, Il36g, Il6, Impdh1, Inhba, Insig1, Insig2, Insl6, Ints12, Intu, Irak3, Irf1, Irf4, Irf5, Irf8, Irgq, Isg15,
Itga5, Itgav, Itgb8, Bri3, Itm2c, Itpk1, Jag1, Jdp2, Junb, Kalrn, Katna1, Katnbl1, Kcna2, Kcna3, Kcnf1, Kcnn1, Kdr, Kif5c, Klf5, Klf7, Klf8, Kpna3, Krt16, Lacc1, Lad1, Lag3,
Lap3, Larp6, Layn, Lcn2, Dld, Lemd3, Leng1, Lgals1, Lgals9, Lif, Lims1, Lin37, Tgs1, Litaf, Llgl2, Lmnb1, Lmo4, Lmo7, Lnpep, Lnx2, Lox, Lpar1, Lrch1, Lrp8, Lrrc49,
Lrrc8d, Lrrfip1, Lrrfip2, Lta, Ltap1, Ltv1, Lxn, Ly96, Lyrm1, Lzic, Lztfl1, M1ap, M6pr, Macc1, Macroh2a1, Mad2l1, Maff, Mafg, Mafk, Malt1, Manf, Map3k5, Map3k8, Mapk6, Mapkbp1,
Mapre1, Marcksl1, Mark2, Mast4, Mcoln1, Mdh2, Mdm2, Med11, Med15, Med19, Med21, Med28, Mefv, Mertk, Metap1, Mfsd1, Micos10, Micos13, Mid1ip1, Mindy3, Mki67, Mlf2, Mllt11, Mlxipl, Mmp13,
Mnmip1, Mob3b, Mpp7, Mrpl17, Mrpl24, Mrpl30, Mrpl33, Mrpl48, Mrpl54, Mrps24, Mrps33, Msantd2, Msantd3, Mtdh, Mthfd2, Mtm1, Mtmr12, Mtmr14, Mtnr1b, Mtpap, Mtpn, Mul1, Mxi1, Mybl2, Mydgf,
Myef2, Naa15, Naca, Nampt, Nans, Nap1l1, Napa, Nbn, Nccrp1, Nck1, Ncoa5, Ncoa7, Ndel1, Ndrg1, Ndufa1, Ndufa11, Ndufa12, Ndufa13, Ndufa2, Ndufa3, Ndufa7, Ndufab1, Ndufb1, Ndufb3, Ndufs4,
Ndufs6, Ndufv2, Nectin2, Nfkb1, Nfkbia, Nfkbib, Nfkbid, Nfkbie, Nfkbiz, Ngdn, Nherf1, Niban1, Nkapd1, Nlrp3, Nop53, Nos2, Npm1, Nppc, Nptn, Nr4a1, Nr4a2, Nrdc, Nrros, Nsa2, Nt5c,
Nt5c1a, Nt5c3, Nudt9, Numb, Nup50, Nup54, Nup62, Nupr1, Nus1, Nxf1, Oaf, Oaz1, Ociad1, Olfm2, Olfml2a, Olr1, Optn, Orm1, Osgin2, Osm, Otud1, Pabpc1, Pabpc4, Palld, Pals1,
Parl, Pax4, Pbdc1, Pcbp1, Pcgf3, Pcmt1, Pcnx1, Pde4b, Pdgfa, Pdlim1, Pdpn, Pdzd11, Pdzk1ip1, Peli1, Pfdn1, Pfdn4, Pfdn6, Pfkp, Pfn1, Pgk1, Pgm2l1, Phf6, Phlda1, Phlda2, Phldb1,
Phyh, Pi4k2b, Picalm, Pim1, Pim3, Pin1, Pip5k1a, Pkp4, Pla1a, Pla2g4a, Plagl1, Plagl2, Plat, Plcl2, Plek, Plekhn1, Plgrkt, Plk2, Plk3, Plk4, Plp2, Plpp1, Plpp3, Plppr4, Pmepa1,
Polb, Polr1c, Polr1d, Polr2c, Polr2g, Pomp, Pop5, Pou2f1, Pou2f2, Ppa1, Ppfia1, Ppfia3, Ppfibp1, Ppia, Ppib, Ppie, Ppp1cb, Ppp1r11, Ppp1r15a, Ppp1r15b, Ppp2ca, Ppp2r2a, Ppp2r2d, Ppp3r1, Ppp4c,
Ppp4r2, Praf2, Prag1, Prdm4, Prdx2, Prelid1, Prelid3b, Mbp, Prkaa2, Prkab2, Prkcsh, Prkrip1, Procr, Prpf38a, Prpf40a, Prr13, Prr5, Cap1, Psma1, Psma2, Psma3, Psma4, Psma5, Psma6, Psmb1,
Psmb6, Psmb7, Psmb8, Psmc2, Psmc3, Psmc4, Psmc5, Psmc6, Psmd11, Psmd12, Psmd14, Psmd4, Psmd7, Psmd8, Psme1, Psme2, Pstpip2, Ptafr, Ptbp1, Ptch1, Ptges, Ptges3, Ptgs2, Ptms, Ptp4a1,
Ptpn11, Ptpn2, Ptpn23, Ptprc, Ptx3, Pwp1, Pmp22, Qars1, Rab11fip1, Rab12, Rab20, Rab32, Rab4b, Rab5c, Rab7, Rab8a, Rabgef1, Rad21, Rad23b, Rad52, Ralb, Ralgds, Rap1b, Rapgef2, Rapgef6,
Raph1, Rasa2, Rbm22, Rbm4, Rbm43, Rbm7, Rbx1, Rcsd1, Rdh11, Reps1, Retreg1, Rexo2, Rffl, Rfk, Rgcc, Rgl1, Rgs1, Rgs2, Rhbdd1, Rhbdf2, Rhoa, Rhob, Rhoc, Rhof, Rhou,
Rictor, Rilpl2, Riok3, Riox2, Ripk2, Rmp24, Rnase10, Rnd1, Rnd3, Rnf114, Rnf13, Rnf14, Rnf225, Rnf4, Romo1, Rpl10, Rpl10a, Rpl14, Rpl15, Rpl18, Rpl19, Rpl21, Rpl22l1, Rpl23, Rpl23a,
Rpl24, Rpl27, Rpl28, Rpl29, Rpl3, Rpl31, Rpl36a, Rpl36al, Rpl37a, Rpl4, Rpl41, Rpl6, Rpl7, Rpl7a, Rpl8, Rpl9, Rplp2, Rps11, Rps13, Rps15a, Rps16, Rps17, Rps19, Rps20, Rps26, Rps27a,
Rps29, Rps3a1, Rps4x, Rps6, Rps6ka2, Rps6ka6, Rps6kc1, Rps8, Rsad2, Rsbn1, Rsrc2, Rsu1, Rtf2, Rusc2, Rybp, S100a11, S100a13, Samd9l, Sap30, Sar1b, Saraf, Sars1, Sav1, Sbds, Scube3,
Sdc4, Sdf2, Sdf4, Sec11c, Sec13, Sec24b, Sec61b, Sec61g, Sec62, Seh1l, Sel1l, Sele, Selenok, Selenos, Selenow, Sem1, Sema4f, Septin11, Serf2, Serinc1, Serinc3, Serpinb2, Spic, Serpine1, Setbp1,
Sfmbt2, Sfr1, Sft2d1, Sgms2, Sgpl1, Sh2b2, Sh3bgrl, Sh3bp5, Sh3gl1, Sh3glb1, Sh3kbp1, Sh3pxd2a, Sh3rf1, Shisa3, Shisa8, Shoc2, Sik1, Sin3b, Sipa1l2, Sirpa, Sirt2, Six1, Slamf7, Slc11a2, Slc16a6,
Slc22a4, Slc25a1, Slc25a11, Slc25a17, Slc25a25, Slc25a3, Slc25a37, Slc2a1, Slc2a6, Slc31a1, Slc3a2, Slc41a1, Slc49a3, Slc4a4, Slc4a7, Slc7a2, Slc9d1, Slco3a1, Slirp, Slpi, Smad3, Smap1, Smdt1, Smim36, Smndc1,
Smox, Snai1, Snrnp27, Snrnp35, Snrpc, Snrpd2, Snw1, Snx10, Snx11, Snx16, Snx3, Socs3, Sod1, Sod2, Sorbs1, Sowahc, Spata6, Spcs1, Spdl1, Sppl2a, Spry4, Sptlc2, Sqstm1, Sra1, Src,
Srfbp1, Srgn, Srp14, Srpra, Srrm1, Srsf7, Ssx2ip, St3gal1, St3gal5, Stam, Stam2, Stap1, Stat5a, Stat5b, Steap4, Stk17b, Stk35, Stk39, Stk40, Ston1, Strip1, Stx3, Stx4a, Stx5a, Suco,
Sugt1, Surf4, Swap70, Swt1, Syf2, Syne3, Synj1, Synj2, Synpo2, Tacr2, Taf10, Taf1b, Tagln2, Tamalin, Tank, Tbca, Tbce, Tbk1, Tbrg1, Tdg, Tent4a, Tent5c, Tex15, Tex30, Tgfb2,
Tgif1, Tgm2, Thbs1, Timm13, Timm17a, Timp1, Tiparp, Tiprl, Tjap1, Tlk2, Tlr1, Tlr2, Tm2d1, Tma7, Tmbim4, Tmed5, Tmem128, Tmem131, Tmem135, Tmem140, Tmem171, Tmem200b, Tmem243, Tmem258, Tmem39a,
Tmem63b, Tmem67, Tmem87b, Tmod3, Tmsb10, Tmsb4x, Tnf, Tnfaip2, Tnfaip3, Tnfrsf11b, Tnfrsf13b, Tnfrsf13c, Tnfrsf1b, Tnfrsf8, Tnfsf15, Tnfsf4, Tnfsf8, Tnfsf9, Tnip1, Tnn, Tollip, Tomm6, Top1, Lcp1, Tpi1,
Tpr, Tpx2, Traf4, Trappc2l, Trex1, Trib3, Trim26, Trp53inp2, Trpm4, Trpv4, Tspan31, Tspan33, Ttc1, Ttc39b, Ttc9, Tvp23a, Txn1, Txndc9, Txnl1, Txnrd1, U2af1, Uba3, Uba6, Ubash3b, Ube2a,
Ube2d3, Ube2f, Ube2i, Ube2j2, Ube2l3, Ube2m, Ube2n, Ube2s, Ube2v1, Ubl7, Ubxn2a, Ubxn4, Uchl1, Ufd1, Ufm1, Ugp2, Upp1, Uqcr10, Uqcrb, Uqcrfs1, Uqcrq, Usp14, Usp15, Usp16, Usp18,
Usp3, Vash1, Vasn, Vasp, Vbp1, Vcam1, Vdac3, Vim, Vps26a, Vps29, Vps35, Vrk2, Vta1, Washc3, Wbp2, Wdr48, Wnt3, Wnt9b, Xaf1, Yes1, Yipf4, Yju2, Ywhae, Zbtb17, Zbtb21,
Zbtb32, Zc3h12a, Zc3h15, Zdhhc2, Zdhhc21, Zdhhc5, Zeb2, Zfand2a, Zfhx3, Zfp296, Zfp513, Zfp598, Zfp622, Zfp655, Zfp804a, Zhx2, ZNF558, Znhit1, Zpr1, Sp2, Zup1, Zwint

Down-regulated or lower (1511):
Miga1, Arhgef12, Fkbp15, Tox3, Zfp367, Map3k4, Usp39, Zcchc3, Pld1, Socs5, Hes6, Angel2, Tbc1d10c, Bltp2, Kdm6a, Ccdc85a, Smarcd1, Ids, Nav2, Ube4a, Tyk2, Anapc1, Tmem51, Scamp2, Wdr3,
Brip1, Cep170b, Phka1, Rundc1, Rpusd3, Manba, Wdfy3, Sesn2, Ints3, Dpp3, Rab31, Ift172, Inip, Zbtb4, Preb, Syne1, Rps6ka1, Asph, Btbd7, Mknk1, Gnpat, Vav1, Shtn1, Arid1b, Nckipsd,
Peak1, Abhd8, Kctd20, Slc35b4, Sox4, Yaf2, Taf4, Pum1, Rrm1, Cluh, Pole, Ttc21b, Tmem265, Adra2a, Alpk1, Hp1bp3, Tmem268, Adam11, Ferry3, Yy1, Zfp710, Fgd3, Stk4, Adi1, Scaf8,
Mia3, Sh2b3, Fbxo9, Dgcr8, Tmc8, Slc16a13, Uevld, Rbm15b, Lfng, Cmtm4, Ash1l, Lrrk1, Fam32a, Tsc22d4, Traf7, Elovl6, Syt11, Esr1, Klhl42, Aifm2, Osbpl11, Lpgat1, Gpatch2l, Birc2, Dstyk,
Fech, Sgsh, Nudcd3, Xpc, Ppfia4, Taok3, Mib2, Zfp770, Zfp865, Ncoa1, Pex11b, Strip2, Tbc1d16, Pgp, Ostm1, Srgap1, Apba1, XNDC1N, Eme2, Harbi1, Kcnk13, Rfx7, Invs, Gorasp1, Tcp11l1,
Dcaf17, Cyp19a1, Trim62, Ndc80, Slc2a2, Smyd4, Retreg2, Dennd1b, Ablim1, Iba57, Plcb3, Ercc4, Zmiz1, Uba2, Edc4, Luzp1, Nol9, Klhl26, Ppp1r13b, Aldh18a1, Ube3b, Zmym3, Crtc1, Pld2, Slc45a4,
Dock9, Sec16b, Helq, Kctd2, Fkbp5, Bmf, Pold1, Smarcc1, Ccny, Pef1, Ier5, Rassf8, Abcg1, Hic1, Tdrkh, Mrtfa, Myo9a, Ppp3ca, Pip5k1c, Fsaf1, Atxn7, Brpf3, Mfn2, Adcy9, Rnf217,
Mapk14, Gxylt1, Itga6, Mgat4a, Trim14, Abhd2, Llgl1, Dip2a, Haus8, Nid2, Smpd3, Fbxo21, Gys1, Chfr, Atrn, Zfp318, Wars1, Fgd2, Atp6v0a2, Sprtn, Ccdc134, Nectin1, Shprh, Atp8b2, Rasa1,
Fbxl18, Pik3cg, Cables1, Cxxc5, Rnf123, Zfp41, Chid1, Camsap1, Dido1, Plec, Zbtb47, Zfp24, Setdb1, Cep68, Kbtbd7, Snx19, Gnb5, Ehhadh, Dusp22, Dars2, Nfic, Large1, Foxo4, ZNF782, Acad11,
Usp49, Med14, Tnrc6c, Cdkl5, Fancg, Racgap1, Map3k7, Arhgef7, Shpk, Kif7, Orai3, Fbxl19, Zyg11b, Kmt5c, Thap12, Phrf1, Slc39a10, Brat1, Mtor, Stk38l, Amigo3, Uggt1, Gba2, Rfc1, Ermp1,
Fam8a1, Fbrsl1, Tlk1, Atf6, Cd200r1, Pdcd7, Klhl20, Fam78a, Nbeal2, Ide, Zfp704, Aggf1, Zzef1, Mrs2, Pofut1, Pdpr, Zfyve26, Narf, Sgms1, Leprot, Arrdc1, Cep85l, Adck5, Shank2, Tsen34,
Ercc6l2, Hps5, Topbp1, Hip1, Wdr81, Sec22c, Cdk19, Scara3, Map3k10, Dock8, Otulinl, Shld2, Zc3h4, Ltbp3, Fam168a, P2ry1, Zmynd19, Tnks2, Efr3a, Zdhhc7, Fzr1, Slc66a2, Zfp516, Rcan3, Ugdh,
Helb, S1pr2, Rmnd5a, Tonsl, Taf2, Bloc1s6, Ilk, Tigd5, Ap5b1, St8sia1, Isoc1, Rnpepl1, Myom1, Prrc2a, Itsn1, Adnp2, Prkce, Vopp1, Tmem64, Smg5, Angptl2, Lima1, Pip4p1, Snx33, Tesk2,
Mr1, Limd1, E4f1, ZNF395, Trim65, Man1a2, Chmp6, Sec23a, Inka2, Mtmr1, Pkd1, Gtf2ird1, Cwf19l1, Mink1, Afg1l, Slc39a3, Lrrc14, Srsf9, Cdon, Sec16a, Rnf44, Dync1li1, Zfp142, Kat14, Glg1,
Myorg, Exoc8, Ei24, Chst14, Ptpn21, Whrn, Plekhg1, Setd7, Fto, Smarcd2, Eif4ebp2, Usp5, Mknk2, KIAA1958, Ptk2, Scap, Virma, Exoc2, Dscam, Mast3, Pacs2, Trmt2a, Cnnm3, Kif1c, Ikzf1,
Clint1, Vps51, Mideas, Tmem37, Scrib, Fig4, Ikbkg, Ptgir, Rprd1b, Eps8, Nacc2, Hlcs, Smpd1, Asb7, Acox1, Prr15, Ncoa6, Nuak1, Sipa1l3, Hdac6, Tecpr2, Cyth1, Ralgps1, Flnc, Epb41,
Csgalnact2, Nhsl2, Rnf169, Knop1, Lss, Mtcl2, Myh9, Anks1, Irf2bpl, Mcm3ap, Pigq, Xrcc1, Slc25a16, Gda, Ctc1, Mgat3, Phlpp1, Cic, Elf2, C2cd2l, Cebpa, Hacl2, Tti1, Ccdc93, Pdik1l, Inafm2,
Ehmt1, C2cd5, Kansl1, Prkar2a, Tmco4, Bri3bp, Ctdp1, Chd8, Calhm2, Arid3b, Natd1, Gpsm1, Lysmd2, Polrmt, Ankhd1, Lmbrd2, Rttn, Ggta1, Vars2, Prkag2, Ep400, Trib1, Pura, Spsb3, Thtpa,
Pcnx3, Gskip, Txnip, Pdcd1, Rnf152, Agap2, Slc30a5, Zkscan8, Orai2, Tmem154, Zdhhc3, Son, Mesd, Mbtps1, Clasp1, Pik3r4, Gse1, Exd2, Ncoa3, Mecp2, 2510039O18Rik, Tgif2, Nfam1, Ankrd13a, Me2,
Slc26a2, Mvb12b, Cbl, Wdr7, Rassf5, Mims1, Epb41l1, Cdc25a, Cyb561d1, Nelfcd, Tcf12, Tnks, Dnmbp, Ppp1r12c, Ipo11, Zfp706, Gramd4, Mapk9, Spast, Med22, Ruvbl2, Prpf8, Nisch, Nsd2, Zswim8,
Elf1, Adam19, Slc25a13, Cdk13, Cog7, Tep1, Hs2st1, Ip6k1, Dcaf7, Pafah1b2, Crtap, Fmo5, Als2cl, Fam3c, Oxsm, Pygo2, Zbtb40, Dcph1, Vgll4, Ado, Flywch1, Dnajb5, Mms19, Ing4, Ubn2,
Arhgap27, Rnf168, Zfp668, Ripor1, Nup133, Fbf1, Arid1a, Amigo1, Gpr157, Zc3h6, Ylpm1, Hipk2, Madd, Abcd1, Sash3, Afg3l2, P2ry6, Atxn7l3, Myh10, Mnt, Kmt2d, Fance, Tcf24, Cc2d1a, Trappc12,
Gart, Pcdha6, ZNF251, Pdgfb, Smarca2, Acvr1b, Med24, Btbd1, Nacc1, Crtc3, Trerf1, Pbxip1, Ndst2, Tspan14, Gne, Scyl1, Ppm1h, Gpd1l, Mlec, Dusp6, Slc17a5, Ppp1r3e, Exd1, Rbm10, Fryl,
Papolg, Ston2, Vps8, Zc3h18, Tmem132a, Dgkz, Lmnb2, ZNF444, Cysltr1, Cdan1, Dhcr7, Tmem86a, Nlrp10, Scfd2, Grk6, Dffa, Sec24c, Snx29, Xpo5, Senp5, Acsf3, Csnk1g2, Prr5l, Dnajb14, Kctd12,
Sipa1, Qpctl, Champ1, Pfkfb4, Pnpla6, Map2k5, Cul7, Trp53inp1, Agfg2, Fbxw5, Zswim3, Zbtb33, Ubqln4, Sla, Purg, Ext2, Dgcr2, Trim3, Ddx31, Dgkd, Srgap2, Chst7, Atxn1, Lins1, Gigyf1,
Fam219b, Taok2, Ubfd1, Ext1, Ubr1, Polh, Grk3, Ssh3, Fgfr1, Rnf103, Id3, Nin, Scaf1, Dmrta2, Nf2, Zer1, Pnkd, Gapvd1, Map4k4, Ccnf, Cant1, Ap1ar, Rcc2, Zfp518a, Pcyt1a,
Tef, Slc2a9, Cx3cl1, Cass4, Lig1, Iqce, Clec16a, Tbc1d14, Txndc16, Nup188, Dnmt1, Incenp, Tmcc1, Siae, Rcor1, Kif19a, Ercc6l, Baz1b, Oxr1, Ppp1r8, Galnt11, Recql, Paxip1, Kifap3, Ccdc88c,
Ski, Skic2, Mlh3, Csk, Rnf220, Def6, Endov, Tmem245, Lztr1, Mxd4, Nlrx1, Dolpp1, Usp4, Ift80, Dhx32, Zbtb22, Ppp1r9b, Hexim1, Slc35g1, Cers5, Mcm3, Dbp, Tirap, Nfs1, Sphk2, Slc25a15,
Aplp2, Sgsm2, Greb1l, Meak7, Rcl1, Clip2, Klc2, Dennd2b, Tns1, Mief1, Cyld, Klf16, Tk2, Pdzd8, Ncor2, Bbs12, Ppp1r26, Bicra, Nrip1, Tmie, Sbno2, Ctnnbip1, Zfp217, Rpa1, ZNF362,
Ppp1r16a, Myo18a, Helz, Inppl1, Pfas, Ncapd2, Wiz, Sorl1, Zfp787, Rptor, Atg2b, Ankzf1, Cd8a, Eml4, Atmin, Gas2l1, Tiam2, Nfya, Rab23, Vma22, Nkrf, Dpp8, Sned1, Fbxo3, Osbpl2,
Slmap, Adipor2, Pdk2, Timeless, Esyt3, Ptpa, Sbk1, Zbtb7b, Srms, Acap3, Tcof1, Ccpg1, Sptbn1, Cc2d1b, 6430548M08Rik, Mettl8, Traf2, Ppat, Dcaf5, Tnrc6b, Pygb, Myo9b, Haus4, Pde4a, Ctbp1,
Trim28, Pxmp4, Wdr90, Slc38a10, Rmnd5b, Ank1, Klf13, Ehmt2, Ighmbp2, Pald1, Zdhhc8, Dicer1, Mbnl1, Kpnb1, Olfm1, Mgrn1, Nfatc1, Ptprf, Wdr77, Irf2bp2, Pomgnt2, ZNF646, Pacc1, Ankrd46, Lbh,
Znrf2, Epn1, Pds5b, Tlr9, Srcap, Thada, Zfp518b, Jade1, ZNF282, Ralbp1, Zfp574, Ncbp1, Phc2, Tbck, Spint1, Rmi2, G3bp2, Szt2, Nt5c2, Nhlrc2, Pacsin1, Eif2ak4, Habp4, Obi1, Larp4,
Tbc1d24, Mdc1, Slc27a3, Sbf1, Mrgpre, Zmym1, Cdc42se1, Tmx4, Usp46, Prdm11, Samd1, Rapgef1, Igf1r, Kctd11, Ctdsp1, Adck1, Etnk1, Mgat2, Neurl1a, Ube2q1, Numa1, Adgrf4, Fut4, Phf1, Ndnf,
Erc1, Phc3, Gpatch8, Aars2, Trim7, Miga2, Marchf8, Tpcn1, Ep300, Mtmr3, Man1c1, Ap1g1, Phaf1, Etv3, Pomk, Kat2a, Ipo8, Add1, Wdfy2, Uck2, Wdr19, Vav2, Map3k13, Kcnd1, Rbbp6,
Kremen1, Arhgap9, Smarcal1, Cdc42bpb, Ppp1r3b, Lpcat1, Samd10, Akap11, Hyal2, L3mbtl2, Zhx3, Sae1, Plekhg3, Recql5, Tfdp1, KIAA0930, Tmem94, Pde4d, ZNF777, C2cd3, Nol6, Mafb, Sertad3, Mcur1, Zfp652,
Rubcn, Fam53b, Sertad1, Zfp36l1, Xpo6, Ldb1, Dip2c, Tmem260, Zscan29, Fem1a, Prkacb, Thoc3, Il6st, Slc30a4, Fam117b, Dennd6a, Sobp, Pomt2, Apc, Asxl2, Cnst, Arhgap45, Ucn, Rbsn, Map3k1,
Iffo1, Zfp592, Hgh1, Zfp329, Vps53, Slc51a, Slc38a2, Heatr5a, Kat7, Pitpnm1, Gfod1, Ift140, Rgp1, Tiam1, Galc, Nfatc3, Eeig1, Zbtb14, Setd1a, Lrsam1, Tcf3, Trrap, Nudt15, Alg10, Usf3,
KIAA0586, Abcb10, Gtf2ird2, Smurf1, Xpot, Bcl11b, Tmem127, Ero1b, Arfgef2, Rab35, Pcyox1, Ttll12, Slc35c1, Nup155, Fancd2, Socs2, Wdr82, Tanc2, Crat, Bltp3a, Map7d1, Trim44, Rasl12, P3h2, Tnk2,
Rbl2, Frat1, Snx30, Isca1, Evi5l, Wbp1l, Cul9, Nkx2-4, Kcnh3, Poldip2, Kcnt1, Xpo7, Galnt1, Casp9, Leng8, Arl5a, Tysnd1, Gpr65, Usp35, Lrrc8c, Fbxl20, Klhl5, Egln1, Bcl2l13, Mcm6,
Hip1r, Csgalnact1, H2ax, Rgs3, Gfra2, Tubd1, Phf23, Twf2, Rab7b, Usp7, Arhgef1, Cabin1, Cep192, Arhgap25, Ppm1f, Tlr5, Btbd2, Neurl4, Mtrr, Pctp, Wtip, Hlx, Ccnd1, Cep250, Atg2a,
Rere, Kmt5b, Slc6a4, Abca1, Crocc, Tubgcp6, Mogs, Tatdn2, Naa40, Timm29, Ptchd1, Csf2rb, Rap2b, Mlxip, Chst2, Zbtb1, Tmem19, Strn4, Reck, Sdc3, Ifngr1, Pigk, Pank1, Stk38, Vhl,
Kpna2, Mgat5, Sufu, Mef2d, Fgfr1op2, Plekhg2, Plcg1, Wdr6, Ubr2, Dna2, Foxj2, Bicral, Mycl, Cbfa2t3, B3gnt7, Rad54l, Lrrc40, Uvrag, Ttc13, Zmynd8, Tbc1d22a, Elk3, Adamtsl4, Xxylt1, Snx25,
Gask1a, Plekhm2, Nfatc2, Cnot12, Mphosph9, Ttll4, Hcfc1, Pan2, Dpysl2, Ccdc69, Top3a, Tprn, Mical2, Cds2, Exoc3l4, Slc22a6, Map3k11, St6gal1, Dag1, Plxnc1, Zfp316, Aacs, S1pr3, Ptk6, Osbp,
Foxo3, Sfi1, Mccc2, Gpc1, Zfp263, Anks6, Elmo2, Fnta, Zfp219, Snx8, Pgm1, Icosl, Slc38a12, Sacs, Gtf2i, Esyt2, Hsd17b4, Plekhm1, Prr12, Tmc6, Ints1, Atf7ip, Hjurp, YAE1, Cul4a,
Tmem276, Hectd3, Rinl, Ttc7, Ddi2, Tmcc2, Prkar2b, Fhip2b, Ralgapa2, Bmal1, Extl3, Arl15, Ctdsp2, Hira, Tns2, Stard9, Rab3d, Ankrd27, Dapk1, Vmac, Svil, Dnajc5, Gna12, Tor4a, Fbxl17,
Ypel1, Rnase12, Pla2g15, Cdk9, Bptf, Elac1, Spg11, Efna4, Marveld1, Rfx1, Kmt2c, Klhl22, Dpp9, Gpr146, Sun2, Zfp526, Nup107, Polr1b, Erlin2, Eif5a2, Slc39a13, Gmcl1, Ap1b1, Pacsin2, Rfx2,
Megf8, Wdr24, Slc35b2, Sbf2, Cracr2a, Rpap1, Banp, Arhgap4, Mast1, Zfp106, Cpsf1, Vkorc1l1, Borcs6, Zbtb18, Zfp12, Rara, Patz1, B4galt6, Hmbox1, Zdhhc14, Gon4l, Cmtm6, Ulk3, Gak, Camta2,
Emilin1, Carns1, Tns4, Armc5, Ago4, Dock6, Slc22a23, Ppp1r21, Capn15, Frmd8, Tns3, Hps3, Mcrs1, Plekhf1, Mcm2, Bag4, Smpd4, Hhex, Gnaq, Msh6, Fads1, Ptpro, Glyr1, Atg13, Mppe1,
Nipal3, Ptpn9, Tnrc6a, Setd1b, Smchd1, Tcf7l2, Sigirr, Tpbgl, N4bp3, Tmcc3, Zmiz2, Gins3, Slx4, Trim32, Txlna, Rgl2, Sesn3, Adar, Zbtb42, Vdr, Arhgap39, Kif13a, Dennd4c, Pcif1, Castor2,
Prkd3, Rassf7, Runx1, Phkb, Inpp5f, Hook1, Mical3, Ipo9, Smarca4, Chst3, Mis18a, Chst15, Nup93, Irx1, Dnaaf3, Ago1, Il21r, Adam23, Arfip2, Maz, Syt6, Bcl6, Cd99l2, Ctnnb1, Sgpp1,
Mbd5, Plcl1, Git1, Exoc7, Fmnl3, Bach2, Crebrf, Dclre1a, Tlr4, Hps4, Cdkn2c, Bace1, Slc10a7, Myo7a, Ankrd52, Pdss2, Rbm42, Mars1, Pdcd11, Pprc1, Fam120a, Mfsd12, Dnajc3, Arl10, Gdpd5,
Cybrd1, Ccdc88b, Arrdc2, Sh3d19, Limk1, Tmem109, Klhl18, Egr2, Myc, Il18r1, Hdac4, Ttc38, Mlycd, Nav1, Bmp2k, Idh1, Urb2, Map3k12, Klhl21, Dennd4b, Hipk3, Pdxdc1, Nup210, Ehbp1l1, Napepld,
Acox3, Kdm4b, Tjp3, Gemin5, Usp20, Phlda3, Iars2, Lrrc20, B4galnt1, Ank, Espn, Ahrr, Pik3r2, D2hgdh, Tgfbr1, Exog, Gmip, Fbxo31, Gtf3c4, Smg6, Slc37a1, Pkdcc, Bahd1, Lpar6, Tbc1d5,
Xpnpep3, Gpr160, Snph, Cenpo, Slc41a2, Inpp5d, Gpr35, Dedd2, Ndor1, Tor1b, Gprasp3, Fasn, Scn4b, Hmg20a, Gcnt2, Pip4k2b, Tjp2, Mtmr4, Npr1, Kdm3b, Ints7, Rgs12, Chpf, Hivep1, Ppp1r3d,
Socs6, Lpin1, Tgfbrap1, ZNF839, Rhobtb2, Nek9, Aak1, Cdc42se2, Ptpn1, Fam53a, Depdc5, Gpr155, Msl1, Zfx, Phf20, Cep131, Rrp1b, Tmem164, Gtf3c2, Nudt16, Fcsk, Rab11fip3, Akt1, Wdr13, Pik3cd,
Fbxl14, Pde3b, Zfp608, Zfp740, Spen, Slc43a2, Pcnt, Angptl4, Mrpl44, Ecd, Chmp1a, Zswim9, Txndc5, Ubac2, Abraxas1, Chaf1a, Zkscan7, Pcmtd2, Btbd9, Rasl11b, Rreb1, H6pd, Nfx1, Tfeb, Zmat3,
Ap3s2, Prcc, Ssh2, Eif2ak1, Mras, Bcl9l, Gbf1, Tamm41, Vgll3, Cyth3, Ubn1, Aqr, Rasal3, Fbxo32, Hectd4, Galnt2, Celf2, Kbtbd11, Dhrs9, Afdn, Trim8, Dhx33, Elp3, Pkn1, Adcy6,
Cep164, Trim59, Galnt7, St8sia4, Polr3b, Ptpn7, Ttf2, Ppip5k1, Pex26, Mindy2, Zfp512b, Midn, Eif2ak3, Aco1, Agl, Kif22, Maf1, Nos1ap, Psd, Ctbp2, Nelfb, Ctdspl, Cyb561a3, Strn, Arhgef11,
Adcy7, Ldlrap1, Arrb1, Abl1, Gapt, Usp48, Kdm5b, Gnb4, Unc13d, Paqr7, Arap1, Hsh2d, Gtf3c1, Ulk2, Ccnd3, Add3, Adam10, C1qtnf6, Xpr1, Ctcf, Cyb5r3, Twnk, Zfp687, Cables2, Myrip,
Dnajc16, Tbcd, ZNF597, Brf1, Yeats2, Mrtfb, Stard7, Isg20l2, Synrg
